Set: Neurofibromatosis DOID-8712 mouse GSE1482 sample 665
Species: Mus musculus
Database: Enrichr library Disease Perturbations from GEO
Study: GSE1482
Set type: genes differentially expressed in disease samples or models against controls
Resource: http://www.ncbi.nlm.nih.gov/geo/

Up-regulated or higher (265):
Slc35b1, Sptbn1, Eif3g, Bpnt2, D430019H16Rik, Cyfip2, Impdh2, Fxyd1, Tpt1, Stmn1, Mfge8, Gng5, Egln2, Rnf208, Nup62, Ubc, Gtf2i, Rps16-ps2, Atp6v1e1, Atp5pb, Sprr1b, Ckb, Cela1, Stoml2, Uqcc1,
Lamp1, Recql, Acot7, Aldoc, Usp34, Nsg2, Cyc1, Rps3a1, Fyttd1, Tspan13, Rpl7a, Snca, Ctrb1, Uqcr11, Rap1gds1, Inpp4a, Eif4a3, Gpc1, G6pc3, Pdgfra, Rnf10, Sez6, Hba-a1, Rps3, Arf5,
Manf, Sft2d1, Uba2, Tbca, Rpl3, Enpp2, Psmd5, Ndufv2, Dock9, Polr2g, Crmp1, Prp2, Rps2, Peg3, Plekhb2, Wsb2, Mrpl48, Acadm, Fam98a, Glrx3, Timm13, Rps28, Hsp90ab1, Gm5643, Uqcrc2,
Csnk1g2, Azin1, Tuba1a, Ubac1, Rogdi, Lbp, Fabp5, Napa, Kcnk1, Llgl1, Pnkd, Rxrb, Ndufa2, Folr1, Atp5if1, Plk3, Tradd, Micos10, Tcf4, Myo10, Gys1, Stx12, Gnas, Mrpl43, Ubap2,
Rpl37a, Nucleolin, Adam28, Serinc3, Ttr, Lrrc59, Osbp, Tuba1b, Tmsb10, Grk6, Rpl8, Rnaset2a, Bmyc, Rps11, Rrp7a, Igfbp2, Ndufb6, Timm17b, Srpra, Thra, 2900097C17RIK, Rsph1, Syt5, Sema4d, Cst3,
Prpf6, Eif3c, Thy1, Cbfb, Abcd1, Fastk, Chpf, Pik3r2, Rpl37, Ache, Snap25, Entpd4, Selenoh, Trim28, Rab5if, Ptov1, Slc7a5, Bud31, Slc1a4, Resp18, Dync1i1, Klf7, Anapc5, St8sia3, Park7,
Ankrd46, Capn1, Cnbp, Psap, Fam171a1, Ube4b, Rpl6, Surf4, Adk, Cct7, Rpl5, Cck, Ywhaz, Cd164, Rpl19, Prkar1a, Ncam1, Maged1, Mia, U2af2, Ndufa7, Hsp90b1, Me1, Tle5, Snu13,
Arpc2, Rps23, Rpl7, Mid1ip1, Sec16a, Hsbp1, Hmgn1, Gng3, Psmd1, Atp6v0c, Capns1, Vsnl1, Wdr1, Zwint, Camk2b, Tbc1d24, Sox11, Psmb2, Furin, Gm10709, Kdelr1, Psma5, Gm10154, Hspa5, Zc3h14,
Rps17, Arl2bp, Rplp0, Gnai3, Emc10, Ubr4, Trak1, Calm3, Nisch, Cct4, Rnasek, Cntn1, Wdr6, Arpc3, Rps27a, Sar1a, Gm15772, Epn1, Nckap1, Gm10221, Neurod6, Psma2, Trp53inp2, Hspa8, Ywhab,
Epn2, Plk2, Dpysl3, Mrpl52, Arl6ip1, Crym, Mogs, Mllt11, Papss1, Ybx1, Degs2, Dcx, Ppp1r21, Ppp2r2b, Rpl41, Prmt1, Rplp1, Zmynd11, Fasn, Phyh, Clptm1, Uchl1, Slc6a15, Tmsb4x, Pabpc1,
Psmb3, Sf3a2, Ctnnb1, Pgam1, Npy, Itpkb, Mapre2, Pum2, Ddb1, Mrfap1, Rab4a, Cfl1, Tubb2a, Ube2s, Bzw2

Down-regulated or lower (335):
Rab5a, Fkbp1b, Eef1a1, Txn1, Ndufb2, Bin1, Dnaja3, Rpl22l1, Tmod3, H2ac6, Eif3m, Pgk1, Dnm1, Gm10845, Vmp1, Snrpd2, Snrpe, Gpm6b, Ptma, Cdh2, H3c14, Sec11a, Mrpl28, Psmb4, Pclo,
Cstb, Htra1, Brk1, Rabac1, Pja1, Mt3, Tceal9, Romo1, Arhgef7, Arglu1, Ctsd, Neurod2, Chmp4b, Celf4, Pfkm, Ogdh, Jagn1, Ptgds, Tef, Scamp1, Ndufc1, BC031181, Cox5b, Gaa, Fth1,
Psmb6, Lamtor4, Tnpo2, Gap43, Kifap3, Add1, Id2, Ap4s1, Eln, Zic1, Gsk3a, Dynll2, Atp6v1a, Srp14, Rgs7, Atp5po, Snx3, Ube2d3, Sppl3, Ptpn1, Dstn, Stub1, Srsf5, Sparcl1, Uqcr10,
AI413582, Nfkbib, Zfand6, Edf1, Pdcd4, Rps27rt, Nsf, Sec61a1, Ahcyl1, Arf1, Rtn1, Hivep2, Oxct1, Cox6c, Sirt2, Atp9a, Bdnf, Ryr2, Grcc10, Atp6v0d1, Morf4l1, Gapdh, Stmn3, Stxbp1, Gm6570,
Tomm7, Saraf, Eif4a2, Dap3, Bsg, Hmgb3, Nap1l2, Rps24, Tango2, Arln, Gria2, Zfr, Nup88, Pcbp2, Snrpa, Actg1, Hnrnpdl, Atg12, Cltc, Atp6v0b, Lmo7, Kmt2e, Dynlt1a, Ap3d1, Xpr1,
Cd99, Qdpr, Spop, Morf4l2, Selenof, Ly6h, Dctn1, Sdhb, Ppp1cc, Slc25a4, Atp5f1c, Macf1, Mt2, Rps6, Rac1, Hk1, Rgs14, Rps15a, Ndufs5, Nop10, Hint1, Dctn3, Skp1, Rpl18, Fkbp8,
Tspyl4, Bnip3, Ndfip1, Gdap1, Rmnd5a, Igsf8, Apoe, Cd24a, Mbd3, Tuba1c, Vbp1, Ncdn, Phpt1, Cx3cl1, Chtop, Mapk8ip3, Jund, Slc25a17, Atp6v1g1, Arhgap39, Polr2f, Cadps, Dip2b, Wdr82, Sst,
Hap1, Atp1a2, Cstf2, Pdap1, Mef2d, Nfix, Rbm3, Sqle, Zfand5, Psmb1, Gad1, Olfm1, Matr3, Hprt1, Nicol1, Itm2c, Dynll1, Brox, Ptprs, Abhd16a, Lsm4, BC037034, Pea15a, Ptms, Zbtb16,
Ube2b, Actr2, Palm, Hdac6, Ubb, Ssu72, Dctn2, Efnb3, Sdhc, Ergic3, Dvl1, Plat, Cdc42se2, Fkbp2, Erh, Nrep, Fabp7, Eif1, Gja1, Pltp, Lrp1, Rnf145, Cldn5, Ldha, Rnf11,
Abcd3, Actb, Ndufb5, Atp5mj, Kcnma1, Psmc6, Rpl28, Arxes2, Prnp, Qki, Ndufv1, Ppp1cb, Dscaml1, Pcsk1n, Ap1s1, Ftl1-ps2, Eps15, Acaa2, Pfn2, Txn2, Ugdh, Tmed7, Mdh2, Tmem119, Supt6,
Arl3, Tspan7, Map1lc3b, Clk1, Nav2, Ppia, Sumo3, Gpx4, Scn1b, Eef1a2, Six2, Map1lc3a, Nrgn, Tspan9, Rps7, Mrps14, Rnf167, Nptn, Cnih2, Erdr1x, Pafah1b1, Stx1a, Atp6v1c1, Ubqln2, Tmem129,
Glrb, Smad4, Wbp1, Rpl10a, Ociad1, Pld3, Itm2b, Gpi1, Nudt3, Pdha1, Rhob, Pdhb, Lmo4, Prkacb, Itgb1, Prkcg, Ywhaq, Gm11847, Snrp1c-ps2, Zmiz2, Gabarapl1, Laptm4a, Myl12b, Pcnp, Gnai2,
Uqcrb, Btbd1, Ndrg4, Mbp, Eno2, Syn2, Ist1, Zfp644, Arfgap2, Set, Cd47, Oga, GM19558, Psmd3, LOC674800, Actr3, Atp6v0e2, Tpi1, Tmem70, Igf2, Sdhd, Tsc22d1, Calm1, Vps26b, Nfib,
Snx10, Zranb2, Rtn3, Vapa, Rps19, Atp5c1-ps, Skic8, Rab18, Ndufb3, Gdf1
